Organism: Homo sapiens
Source: Harmonizome dataset Carcinogenome Chemical Perturbation Carcinogenicity Signatures
Set type: small molecule perturbation
Association: gene-small molecule perturbation associations by differential expression of gene following small molecule perturbation
Measurement: gene expression by L1000 assay

Increased expression (4):
- PLCB3 (phospholipase C beta 3)
- GSTZ1 (glutathione S-transferase zeta 1)
- IGFBP3 (insulin like growth factor binding protein 3)
- SGCB (sarcoglycan beta)

Decreased expression (13):
- HSD17B11 (hydroxysteroid 17-beta dehydrogenase 11)
- S100P (S100 calcium binding protein P)
- CDC20 (cell division cycle 20)
- SNX7 (sorting nexin 7)
- TIMM9 (translocase of inner mitochondrial membrane 9)
- MAPK13 (mitogen-activated protein kinase 13)
- AKR7A2 (aldo-keto reductase family 7 member A2)
- AKR7A3 (aldo-keto reductase family 7 member A3)
- RPS4Y1 (ribosomal protein S4 Y-linked 1)
- ALDH1A1 (aldehyde dehydrogenase 1 family member A1)
- PDLIM1 (PDZ and LIM domain 1)
- DUSP6 (dual specificity phosphatase 6)
- RHOB (ras homolog family member B)

Set: CRCGN015_HEPG2_48H:O02
UnTrt perturbation at 48 h in HEPG2 (Carcinogenome)
